# CPC006 MDST8 6H-BRD-K64642496-40.0

Organism: Homo sapiens
Source: Enrichr library LINCS L1000 Chem Pert
Set type: genes differentially expressed after treatment with a drug or compound
Resource: https://clue.io/

Up-regulated or higher (103):
- AAK1 (AP2 associated kinase 1)
- ABHD6 (abhydrolase domain containing 6, acylglycerol lipase)
- ADD3 (adducin 3)
- ADH5 (alcohol dehydrogenase 5 (class III), chi polypeptide)
- AKAP13 (A-kinase anchoring protein 13)
- ARID4B (AT-rich interaction domain 4B)
- ASRGL1 (asparaginase and isoaspartyl peptidase 1)
- ATP2B2 (ATPase plasma membrane Ca2+ transporting 2)
- C5 (complement C5)
- CACNA1D (calcium voltage-gated channel subunit alpha1 D)
- CASKIN2 (CASK interacting protein 2)
- CASP1 (caspase 1)
- CCL25 (C-C motif chemokine ligand 25)
- CDH3 (cadherin 3)
- CELSR1 (cadherin EGF LAG seven-pass G-type receptor 1)
- CENPN (centromere protein N)
- CEP76 (centrosomal protein 76)
- CLEC4A (C-type lectin domain family 4 member A)
- COPZ1 (coat protein complex I subunit zeta 1)
- CPD (carboxypeptidase D)
- CRY2 (cryptochrome circadian regulator 2)
- DDX28 (DEAD-box helicase 28)
- DKFZP434A062 (uncharacterized LOC26102)
- DNAJB4 (DnaJ heat shock protein family (Hsp40) member B4)
- DNTTIP2 (deoxynucleotidyltransferase terminal interacting protein 2)
- DR1 (down-regulator of transcription 1)
- EIF4B (eukaryotic translation initiation factor 4B)
- ESR1 (estrogen receptor 1)
- FBXL12 (F-box and leucine rich repeat protein 12)
- FBXO9 (F-box protein 9)
- GNAQ (G protein subunit alpha q)
- GRK6 (G protein-coupled receptor kinase 6)
- HSD17B11 (hydroxysteroid 17-beta dehydrogenase 11)
- HSPA1L (heat shock protein family A (Hsp70) member 1 like)
- HTR5A (5-hydroxytryptamine receptor 5A)
- IFNGR1 (interferon gamma receptor 1)
- IGF1R (insulin like growth factor 1 receptor)
- IGHM (immunoglobulin heavy constant mu)
- IL13RA1 (interleukin 13 receptor subunit alpha 1)
- IL16 (interleukin 16)
- IL22RA1 (interleukin 22 receptor subunit alpha 1)
- ITGB1BP1 (integrin subunit beta 1 binding protein 1)
- JMJD7 (jumonji domain containing 7)
- KRIT1 (KRIT1 ankyrin repeat containing)
- LHCGR (luteinizing hormone/choriogonadotropin receptor)
- LMO4 (LIM domain only 4)
- LSM14A (LSM14A mRNA processing body assembly factor)
- MARS1 (methionyl-tRNA synthetase 1)
- MLEC (malectin)
- MNAT1 (MNAT1 component of CDK activating kinase)
- NOTCH2 (notch receptor 2)
- NPRL3 (NPR3 like, GATOR1 complex subunit)
- NQO2 (N-ribosyldihydronicotinamide:quinone dehydrogenase 2)
- NR0B2 (nuclear receptor subfamily 0 group B member 2)
- NRIP3 (nuclear receptor interacting protein 3)
- PAH (phenylalanine hydroxylase)
- PKLR (pyruvate kinase L/R)
- PLCE1 (phospholipase C epsilon 1)
- PLSCR2 (phospholipid scramblase 2)
- PLXDC1 (plexin domain containing 1)
- PLXNB2 (plexin B2)
- PODXL (podocalyxin like)
- POLR3F (RNA polymerase III subunit F)
- PPCDC (phosphopantothenoylcysteine decarboxylase)
- PPP1R14B (protein phosphatase 1 regulatory inhibitor subunit 14B)
- PRDM4 (PR/SET domain 4)
- PRX (periaxin)
- PSMB10 (proteasome 20S subunit beta 10)
- PTK2B (protein tyrosine kinase 2 beta)
- PTMA (prothymosin alpha)
- PTPN22 (protein tyrosine phosphatase non-receptor type 22)
- RBM15B (RNA binding motif protein 15B)
- RETREG2 (reticulophagy regulator family member 2)
- RFX1 (regulatory factor X1)
- RIMS2 (regulating synaptic membrane exocytosis 2)
- SERPINB13 (serpin family B member 13)
- SLC22A1 (solute carrier family 22 member 1)
- SLC25A13 (solute carrier family 25 member 13)
- SLC29A1 (solute carrier family 29 member 1 (Augustine blood group))
- SLC30A10 (solute carrier family 30 member 10)
- SLC38A6 (solute carrier family 38 member 6)
- SLC38A7 (solute carrier family 38 member 7)
- SNAPC3 (small nuclear RNA activating complex polypeptide 3)
- SOD2 (superoxide dismutase 2)
- SPINK2 (serine peptidase inhibitor Kazal type 2)
- SPPL2B (signal peptide peptidase like 2B)
- SQLE (squalene epoxidase)
- SRC (SRC proto-oncogene, non-receptor tyrosine kinase)
- SRGN (serglycin)
- STX1A (syntaxin 1A)
- TANK (TRAF family member associated NFKB activator)
- TBC1D1 (TBC1 domain family member 1)
- TCP11L1 (t-complex 11 like 1)
- TGM1 (transglutaminase 1)
- TGM2 (transglutaminase 2)
- UBR5 (ubiquitin protein ligase E3 component n-recognin 5)
- VEGFA (vascular endothelial growth factor A)
- XK (X-linked Kx blood group antigen, Kell and VPS13A binding protein)
- YIPF1 (Yip1 domain family member 1)
- YWHAQ (tyrosine 3-monooxygenase/tryptophan 5-monooxygenase activation protein theta)
- ZKSCAN5 (zinc finger with KRAB and SCAN domains 5)
- ZNF33B (zinc finger protein 33B)
- ZNF821 (zinc finger protein 821)

Down-regulated or lower (84):
LYRM1 AFM CASP6 DLEC1 CAMK1G FLOT1 HROB CALCOCO1 ADCY2 C1orf35 CAPNS1 TAF7L HADHB ATXN7L1 DENR ARHGAP33 EID1 ALOX5 ASGR2 LDLRAD4 APBB2 DTNA HSD17B12 ABCC8 DAXX
HBB FMO2 ATP6V0A2 IL1R1 FZD7 CAPRIN1 CDK16 ASIP HCG4B GP2 CGREF1 ACRV1 DCPS ATRX RAB11FIP2 ARHGAP19 RPN1 NTRK2 IL12A CATSPERG GNAT1 CD24 RASGRF1 HLA-DMA CHKA
CHD7 ALPL CDK10 CENPS CCDC40 BABAM2 ANXA10 BMP10 RMC1 HKDC1 CLEC7A ARHGAP25 C11orf71 ITGA10 ANXA11 CALCRL CACNB1 ZSCAN2 ATP13A3 PRCP COL6A2 OXA1L IGFBP1 KIF14 DRAM1
NUP188 EED ATP6V0E1 NIBAN1 CPN2 CCDC33 ICAM1 EIF5A CEP135
